NF2
Homo sapiens, Harmonizome dataset LINCS L1000 CMAP CRISPR Knockout Consensus Signatures

neurofibromin 2 (merlin). This gene encodes a protein that is similar to some members of the ERM (ezrin, radixin, moesin) family of proteins that are thought to link cytoskeletal components with proteins in the cell membrane. This gene product has been shown to interact with cell-surface proteins, proteins involved in cytoskeletal dynamics and proteins involved in regulating ion transport. This gene is expressed at high levels during embryonic development; in adults, significant expression is found in Schwann cells, meningeal cells, lens and nerve. Mutations in this gene are associated with neurofibromatosis type II which is characterized by nervous system and skin tumors and ocular abnormalities. Two predominant isoforms and a number of minor isoforms are produced by alternatively spliced transcripts. [provided by RefSeq, Jul 2008] (NCBI Entrez Gene Database, 4771)

Link: https://ncbi.nlm.nih.gov/gene/4771
Set type: gene perturbation
Association: gene-gene associations by differential expression of gene A following perturbation of gene B
Measurement: gene expression by L1000 assay

Increased expression (249):
GJA1, CXCL13, S100A8, CD40, ATP6V1D, MAGEA3, CXCL9, PRAME, TSPAN4, DNAJA3, HS2ST1, MAP7, CCL19, MREG, CHAC1, NXN, ADAMDEC1, GNAS, FABP5, S100A9, SLC6A8, NMU, CHN1, SFTPD, ODC1,
TFRC, DYNLL1, CITED2, CA2, RRAGA, KRT17, IDO1, SLC38A1, KRT6A, INHBB, NNMT, SLCO4A1, MICAL2, ARNT2, ID1, S100A2, HPGD, GREM1, SFTPB, TGM2, BTBD3, CDC20, SRD5A1, TATDN2, GARS1,
PLK1, AURKB, SERPING1, WDR7, LRP12, TACC3, HMGN3, BAD, SFTPC, TMEM158, CCL18, SLC47A1, ENPP2, MAGEA12, TMEM126B, PITX1, CD52, PPL, TMEM70, WTAP, KCMF1, ACKR1, TXNDC9, TGFB1, SNRPB,
STAM, ORC1, HACD1, SLPI, MMP9, NUSAP1, CCDC86, FASN, REXO2, PLCXD1, PTGS2, TENT4A, FASTKD3, MAN2A1, NOL11, MAEA, PDCD10, GAL, CD55, CD59, RGS13, HSPA4, IDH3A, MAOA, MMADHC,
NPY1R, HEBP2, UXT, SLC25A14, KRT6B, KCNK3, CAV1, VBP1, DHCR7, UCHL3, MRPS12, PHF10, PXMP2, TLCD3A, ESPL1, CD2AP, SSBP2, MAPKAPK5, WASF1, GCH1, TMEM14B, ASNS, PSMD6, RNF6, JPT2,
MOB4, PRDX4, LSM3, NDUFB6, PTGER3, RWDD1, SLC29A1, EZR, CKS1B, OIP5, DNMT3A, SAC3D1, FASTKD1, MS4A1, SNX10, IMPA2, LAPTM4B, CXADR, EZH2, CLGN, CLEC2B, DKK4, C1QA, FGFR2, PDHX,
CLEC10A, CD163, MAGEA4, YIF1A, VPS72, CCNC, TXNL4A, LGALS2, CD1E, LUM, TUBG1, PKP1, CCT8, SLC16A1, IFT57, RAB38, MRPL19, SOCS1, PMF1, MRPS30, MTERF3, E2F5, CHGA, P3H2, THOC6,
MMP11, NRTN, SPAG6, OLA1, PARVB, STMN1, CKS2, TMSB15A, TTK, ZNF512B, MALL, PAICS, SFTPA2, POLE2, CD34, COPS4, PSMD8, CCT5, TPRKB, MRTO4, TRIB3, TTLL12, NDUFAF4, UBAP2L, PHACTR2,
RRP15, GNG10, MRPL42, MYO1D, CUL1, ORC4, SHC1, MED28, SPINK5, RAN, KCNN2, HDDC2, PRELID3B, CD200, CNOT4, PAX6, CDC34, CDKN3, PAEP, PTH2R, MMP7, TMEM259, COBLL1, TFEC, TESK1,
HP, GIMAP6, VSIG4, ALG5, MIOS, DESI1, ALDOA, FST, TCF4, DXO, CD36, SYNGR3, RAD51C, TRMT1, RSL24D1, DLG1, TSPAN13, DSC2, ASPN, RFC2, TARBP2, CIAO3, EMC3, RCHY1

Decreased expression (250):
LCN2, ADD3, CXCL8, AOC1, TCN1, METRN, RPS4Y1, IFI27, LGALS3BP, PHLDA1, ID4, NTRK2, IFI44L, CYBA, LGALS1, ISG15, LGALS3, MT1E, ALDH1A3, GATM, FCGBP, SLC2A10, ASCL1, PADI2, ALCAM,
GOLGA8H, OXA1L, COL14A1, APOD, AZGP1, FGF1, CDH1, MDK, ABAT, TRIM22, GPR137B, PBX3, MX1, RARRES1, SPINK1, ENC1, IFI6, ZMAT3, GPM6B, G0S2, KLK6, COL9A3, TM9SF3, DACH1, AKAP8,
PMP2, AKAP12, KCNJ16, THBS1, CFI, CRYAB, IGFBP5, GALNT6, SLC4A4, NT5E, IL1B, PLLP, SLC2A3, ITM2C, WASHC4, TSPAN8, MT1X, FAM107A, NR2F2, PDE4B, SRPX, GABARAPL1, CES1, NFATC3, BCAS1,
GPX1, CHD7, IFIT1, PDGFRA, SH3YL1, CDKN1A, PLAAT4, SORL1, SFRP4, ADIRF, DDIT4, CXCL12, FAXDC2, IFITM1, DEFB1, DHRS2, TMT1A, PTGES, PLK2, CCN2, IL2RG, AREG, ARMCX2, NMRK1, BTK,
HNMT, SOBP, CSGALNACT1, CDKN1B, PEG3, DPEP1, NDRG2, CD9, MCAM, SQSTM1, MT1H, DDX11, PLAT, NID2, CD74, BIN1, ALOX5AP, MT1F, ADGRG1, NUDT4, OAT, SLC16A4, IDH2, RCBTB2, PLEKHB1,
TJP2, PLAUR, NAV2, RAP2A, SERINC5, EPHB2, GPR183, ISLR, MAN1C1, FIS1, HERC6, CEMIP2, PTPRN2, RASSF2, F3, CSRP1, EIF1AY, ZCCHC24, ABCA8, TNFAIP3, GDF15, S100P, DUSP4, IRF9, CALB1,
PTN, SLC67A1, TBX3, CCL4, S100A6, EEF1D, BST2, NCAN, ATP10B, NACC2, AHNAK, LAPTM5, ENPP4, SPRED2, CRABP1, ATP1A2, TMEM100, NFASC, MX2, MT1HL1, EGR3, CDC14B, CX3CR1, ABCA1, GPM6A,
BLNK, TGFBR2, HIP1, CST7, SOX9, DDX60, RAB40B, OLFM4, PEBP1, BAMBI, ANK2, PDCD4, TSPAN1, SCG5, CAPN3, ERBB4, LPXN, KRT23, SORBS1, CAPN2, HBEGF, NR2F1, MAGED2, ARID4A, ASS1,
VAV3, PNMA2, GPX2, PRRG1, LEFTY1, RGS1, RNF167, PTGER4, PTCH1, IL1R1, IER3, AFF1, PRR5L, LCP2, RNASE3, LITAF, SOX10, STAT3, SERPINA3, TFF3, ANXA6, FAR2, NKG7, FAM171A1, GAS1,
PDGFRL, HSPA12A, ARHGDIB, PARP8, FABP1, ALAD, IFITM2, SERPINB2, NES, COX15, PCSK1N, PTPRD, ZIC1, NAT1, CRIP1, TRIM8, RHOB, UBE2L6, ABLIM1, CAPG, RCAN1, CAMK2N1, BIK, LONP2, TNIK
